Silenced gene: ZZEF1
Species: Homo sapiens
Database: CM4AI KOLF21J CRISPRi Gene Perturbation Atlas, Harmonizome

Up-regulated genes (214):
LOX, CBY2, GPR39, EHF, EDN3, GNA15, TPRX1, LURAP1L, VIT, PARVA, AMER2, CYYR1, PCDHGB4, OR2J3, CLDN15, C2orf92, CEACAM16, OR2J1, GXYLT2, EXOSC2, SNX2, NPM2, ABHD15, SLC7A9, KLK11,
C1GALT1C1L, CD209, CLCA1, SLC17A3, LPO, IFIT1B, ADORA2B, WFDC11, NLRP8, CDHR5, KCTD7, ZNF556, DYNAP, PPEF2, TAS2R31, PNOC, HBG2, EFCC1, UBXN7, GAB4, TCEAL9, GATA1, SOSTDC1, SCRG1, INHBC,
PGC, MOV10L1, CCDC102A, MCF2, LIX1, SNX18, OR52E5, SLC39A5, MYF5, LRRC63, LHFPL4, AP3S1, DUOXA1, RBBP9, SETD9, PALMD, ACP4, NEU4, HPR, UTS2R, ANKS1A, TARM1, H3-7, BLACAT1, ODAPH,
CA12, CXCL13, CPEB4, PROS1, ERAP2, KNG1, LOC124906892, ITGAD, SP6, PTPN22, TSPAN8, ADAMTS16, CLUL1, PENK, SLC25A34, OR2A5, ZSWIM2, SLC35G5, CDH10, CSTL1, SMIM31, ABCC3, SMAGP, RBBP7, KHDC1L,
TPBGL, OR5T2, SLC5A7, TBC1D26, UTS2, PPP1R3A, FMO1, TAS2R40, ATOH8, TBATA, OR4D9, MYH3, PCDHA2, TRAM1, GUCD1, AGFG2, GPR139, KCNA7, SLC4A1, SMIM35, PEAK3, USP33, ZKSCAN1, ITIH2, SUCLA2,
TM9SF4, GSTT4, MAPK11, LRRC10B, KCTD4, SLC22A14, MAP3K19, BTNL2, RAD18, IGFL3, SLC17A4, SEC24D, GABRA6, TNR, IL33, NOG, AKAIN1, ZNF506, LRRC58, GRXCR2, CSNK1G2, ULBP3, BPIFC, MUCL3, APLNR,
NPY2R, MAP1LC3C, HPSE2, MYOCOS, DNTT, PTGDR2, TVP23A, CXCR6, GATA6, OR52K1, LRRC45, SCRT2, CTNNBIP1, LTF, EBLN1, IL18R1, PPP1R3G, C1QL3, CYP26C1, ADAM21, OR7A17, SLC33A2, C1orf105, ZC3HC1, TRPA1,
TAPBPL, CALCA, SLC17A8, TAS1R1, F5, MEPE, GDNF, PAX5, NFILZ, PRF1, HHEX, OR2A7, PNLDC1, FANCB, KCNK3, PKD2L1, GDF7, TRIM15, GFAP, PIWIL1, GRP, S1PR3, SLC12A3, PGD, CTRB1,
PNLIP, RASGRF1, THBD, ATG4A, TJAP1, C3orf22, TSGA13, ARL13A, CLEC4C, NAT16, LMOD2, MFSD8, POSTN, ZNF467
